Organism: Homo sapiens
Source: Harmonizome dataset LINCS L1000 CMAP CRISPR Knockout Consensus Signatures
Set type: gene perturbation
Association: gene-gene associations by differential expression of gene A following perturbation of gene B
Measurement: gene expression by L1000 assay

Increased expression (250):
S100A8, S100A9, WDR7, HS2ST1, FABP7, KYNU, MT1X, LTF, RRAGA, S100A12, MMP7, GABRP, LCN2, SOX10, PITX3, SFRP1, CXCL5, TCN1, IPO13, RARRES1, S100A7, KRT7, AK4, TMEM158, SERPINB5,
EIF5A, BCL2A1, KRT15, CHI3L1, DIRAS3, FPR1, GUCY2C, HMGCS1, HSPB1, IKBKE, CSRP3, CX3CR1, SLPI, PDZK1IP1, SNCA, RNASE2, METRN, VCAN, RFC2, MAL, GPM6B, MT1H, NEBL, PADI2, MT1HL1,
CLDN10, DLK1, NAMPT, SLC5A6, OPHN1, MYB, PLP1, DCT, CHI3L2, TYRP1, SRD5A1, PLK1, ALCAM, SERPINB3, GYPC, FCN1, MFAP3L, AK5, HBD, ALOX5, LINC00623, CYBB, SERPINB9, CLEC11A, GMDS,
SERPINB4, COPS7A, SRPX, AKT3, KYAT3, PRKACB, GLDC, RFC5, SERPINA3, MBD2, GALNT1, IDH2, PPBP, KRT10, NTS, VTCN1, TIMM9, KLK10, PI3, KRT81, EREG, PLIN3, RGS17, BAX, MDH2,
SLC1A1, CSTA, MT1G, GJA1, SMARCD2, HACD1, BBLN, RNF144A, CXCL12, TRIM29, POLE3, SCN3A, TXNL1, VSNL1, VSIG4, FCER1A, MCUB, CSGALNACT1, IER3IP1, TREM1, FCGR3B, TMED9, DPYD, VNN2, GBE1,
PNMA8A, DDX11, POPDC3, TRIM16, IGFBP2, CD3E, HAL, CDC42SE1, PCCB, MAP2K5, PDE4B, NQO1, ANXA6, CARHSP1, GFPT2, DCXR, GAP43, KLK13, F3, EAF2, ZNF264, ZNF226, ZNF274, RASGRP1, FHIT,
CDC20, CTBS, GBP2, SCEL, CXCL3, GFAP, IGLL1, TSPO, CEMIP, SELL, CD38, MBOAT7, HOPX, KCNMB1, PRKCA, ZMAT3, SLC6A14, DOK5, TMEM45A, CCDC81, SLC25A37, PF4, MNDA, NUCKS1, RGS4,
PRKCQ, RGS10, ZNF185, SLCO1B3, CTSS, RELN, MT1F, COMT, LY86, POLR2I, TXNIP, KLK8, TFAP2C, CRABP1, ARHGEF6, KLRB1, AHSP, TMED3, RANBP6, TNFAIP2, MT3, TRPS1, SRPRB, CORO1A, YWHAE,
GLIPR1, PROM1, HMMR, NRCAM, QRSL1, AP1S2, EIF3I, DPH5, ARRB2, C1RL, GAS1, KRT1, TLR5, KLK7, CRYBG1, FCGR2B, ADD3, NDUFA3, NDRG2, PRKD1, SLC25A11, MT2A, ZNF91, SHCBP1, SCD5,
MPO, F12, ANKRD13C-DT, RPRD1A, DHRS9, LILRA2, PLPBP, TMEM160, RPP40, CHPT1, PYGB, ERAP2, ICAM2, MZB1, FGFR1, CRK, SV2A, ACO1, DHCR24, HPF1, PSMB6, NRGN, SERPINE2, STC1, ALDH3B2

Decreased expression (249):
IFI27, CXCL14, TCTA, FIS1, GNAS, BST2, HSPB8, SPRED2, ADIRF, ENPP2, RGS5, IFIT1, AKAP8, SELENOP, HERPUD1, KRT18, ISG15, MFAP4, IFI44L, MECOM, POSTN, GPNMB, CXCL13, MIR22HG, MX1,
GPC3, RNASE1, PCK1, CA2, PALLD, MFAP2, CLEC3B, TIMP3, ATF3, RNPS1, ADGRF5, SOX11, BRD4, LIMA1, SH3BP4, AGR2, LSM5, TSPAN8, COL3A1, G0S2, PDGFC, COL15A1, MET, SPARCL1, RCAN2,
EZR, LPAR1, ANXA3, CCND1, PER3, S100A10, FBLN1, JMJD1C, EFNB2, ADO, ADGRG2, CEACAM6, SEPTIN10, LGALS3BP, NDNF, SPAG9, EGFL6, SPINK1, PRDX2, SEMA6A, PCDH17, PLAAT3, VWF, ARHGAP29, COL1A1,
CPE, LUM, AMOTL2, CAVIN3, GSN, HSPA1A, ABCG1, CLIC5, COL4A5, BMP2, TSPAN13, FRZB, PLA1A, ELN, MAN2A1, STAT6, FN1, CCL19, LOXL1, NEMP1, DPT, ITIH5, TBX3, GOLM1, GNA11,
PCSK5, SLIT2, ITGA6, CEACAM1, DAAM2, TNS1, RSAD2, MGLL, ARG2, FABP4, AKAP17A, CBX1, ASPN, BMP4, MSX1, DACH1, PNN, RUFY3, RGCC, SMAD7, NEFH, SMARCC2, ZG16, ZDHHC11, ARHGAP44,
PLXNA2, AKR1C2, TMEM131, KIAA0232, HSP90B1, MDK, DUSP5, STX3, MMP1, EDNRA, PRKCZ, COL16A1, GNG11, KHNYN, PPFIBP2, FMOD, SLC26A3, NFE2L1, TCF4, SPATS2L, ACKR3, CPB1, CDH5, DYNLL1, CD40,
LGR4, MAP7, ID1, RUBCN, WLS, ASNS, MN1, EIF5B, PKP2, SLC20A1, RBM5, HIC2, CA4, MYC, EPB41L3, CXCR4, GOLIM4, TJP2, SDCBP, IFI6, TOX3, MEP1A, CFTR, CARD10, HLA-DPA1,
ADRA2A, JUND, PHKA2, OGT, SKIC2, L1CAM, NBPF10, COMP, LY6E, STK10, CES1, STK26, DDX39A, LGALS4, FILIP1L, FZD5, ODC1, FBXL12, BAZ2A, SPEN, CCL2, BTG3, CCN2, SOWAHC, SFN,
SI, PJA1, RETREG2, NR4A1, PLXND1, CAPG, PCF11, IGF1R, PDPK1, GPX3, ACOT7, DNMBP, KLF4, INPP5A, SERTAD2, DHRS11, GALNT6, C1QA, ACE2, NNT, RET, IRF9, LRRC15, ARAP3, UBE3B,
ZBTB35, HOXC10, TMSB15A, PILRB, SERPINI1, LAMA2, SCARB2, RAPGEF2, GAB2, KDM6A, HNRNPH3, PCMTD2, ABCA5, GUCA2A, ELL2, PTN, DOK4, SERPING1, ACSL5, RUNX3, ZBED5, CDA, TNFRSF25, TPD52

Gene set: APOB
apolipoprotein B. This gene product is the main apolipoprotein of chylomicrons and low density lipoproteins. It occurs in plasma as two main isoforms, apoB-48 and apoB-100: the former is synthesized exclusively in the gut and the latter in the liver. The intestinal and the hepatic forms of apoB are encoded by a single gene from a single, very long mRNA. The two isoforms share a common N-terminal sequence. The shorter apoB-48 protein is produced after RNA editing of the apoB-100 transcript at residue 2180 (CAA->UAA), resulting in the creation of a stop codon, and early translation termination. Mutations in this gene or its regulatory region cause hypobetalipoproteinemia, normotriglyceridemic hypobetalipoproteinemia, and hypercholesterolemia due to ligand-defective apoB, diseases affecting plasma cholesterol and apoB levels. [provided by RefSeq, Jul 2008] (NCBI Entrez Gene Database, 338)
Link: https://ncbi.nlm.nih.gov/gene/338
